Gene list: Deoxyrhapontin
Species: Homo sapiens
Database: Enrichr library LINCS L1000 Chem Pert Consensus Sigs
Set type: genes differentially expressed after treatment with a drug or compound
Resource: https://maayanlab.cloud/sigcom-lincs/#/Download

Up-regulated or higher (249):
ABCA1, ABCD3, ACSL5, ACTA2, ADAM10, ADD3, ADGRF5, ADH1B, ADIRF, ADO, ADORA2B, ADSL, AHCYL2, ALDH3A2, ALDH5A1, AMIGO2, ANK3, ANKRD28, AQP3, ARHGAP15, ARHGAP25, AURKB, BEX3, BST2, C4BPA,
C5, CA9, CALR, CAPRIN1, CARD8, CCNB2, CD59, CD83, CDK14, CDKN2A, CEACAM6, CHN1, CLIC5, COL1A2, COL21A1, COL3A1, COL4A5, COMT, COPS7A, CRKL, CSTA, CTSK, CXCL10, CXCL11, CYB5R2,
CYP2J2, CYP4B1, DCK, DENND1B, DHRS2, DLK1, DNAJC12, DSG2, DSP, EDEM3, EGFL6, EGR2, EHF, EIF1AX, ELF5, EMP2, EPN2, ESRP1, EXT1, FABP4, FABP5, FAP, FAR2, FGF13, FGFR3,
FMO2, FN1, FOXC1, FOXF2, FRY, FRZB, FXYD3, FZD6, GABRP, GASK1B, GBP1, GGA1, GLT8D2, GNG11, GPC3, GPM6B, GPNMB, GRB7, GSDMB, GUCY1A1, GULP1, GZMA, HIC2, HOPX, HOXA5,
HOXB2, HPGD, HSD17B2, HSPA8, ID1, ID3, IFI44, IFI44L, IFIT1, IGSF3, IL1RAP, IRS2, ISG15, JAG1, KAT2B, KAT6B, KCNS3, KLHDC3, KMO, KRT17, KRT18, KRT19, KRT5, KRT7, LAMP3,
LAPTM4B, LDOC1, LMO4, LPCAT1, LPL, LRRC17, LTBP1, LTF, LUM, LYPD1, LYST, MAGEA12, MAGEA3, MAGEA6, MAP3K7CL, MECOM, MEIS1, MLPH, MME, MMP7, MN1, MREG, MTX2, MUC16, MYBL1,
MYBPC1, NFATC3, NOP16, NR3C1, NREP, NRIP1, NRN1, NTAN1, NVL, OAS1, OBSL1, OLFML2A, OXR1, P2RY14, PAFAH1B1, PDGFD, PDHX, PEA15, PEG10, PERP, PIK3CA, PLAT, PLCB1, PON3, POSTN,
PPFIBP2, PPP1R3C, PRAME, PRKD3, PRRX1, PTK7, QPCT, RAB5C, RABGAP1L, RAD54B, RAI14, RCAN2, RECK, RFTN1, RIPOR2, RRAS2, RRS1, RSAD2, S100A2, S100P, SCGB1A1, SCYL2, SEMA3C, SEMA5A, SFTPA2,
SFTPB, SFTPC, SFTPD, SGCE, SHC1, SIK1, SLC23A2, SLC25A14, SLC34A2, SLC75A1, SMCHD1, SPRED2, SPRY2, SPTSSA, SST, ST3GAL5, STAP2, STK10, SULF1, TACSTD2, TAF7, TAGLN2, TBX2, TBX3, TBXA2R,
TCEAL9, TCIM, TFRC, TLR4, TMEM158, TMEM47, TMPRSS2, TOP2A, TP63, TUG1, UBE2E3, UPK1B, UPK3B, USP18, VIPR1, WEE1, WIF1, WLS, WSB2, ZBED5, ZBTB38, ZEB1, ZNF512B, ZNF652

Down-regulated or lower (248):
PI3, ANXA3, GALNT6, VTN, CES1, HTATIP2, CTSB, SOX9, FBXO11, PDZK1, GSTP1, CDKN1A, CXCL3, NINJ1, S100A8, GLUL, IGFBP5, ZMYM2, KCNN3, PTPN2, SPRR2B, INSIG1, CD93, KLK8, GRB2,
CA12, TST, S100A9, CPVL, RGS10, INHBB, AFF1, MGST3, DHCR7, AREG, HMOX1, PLAAT3, NSG1, CLEC10A, GLDC, AOC1, SNAP25, NKX3-1, C1QB, PMAIP1, GM2A, CRP, CEACAM5, LRRFIP1, TSHR,
NUP58, CST3, SPR, SATB2, LSS, AHSP, MICB, COXFA4, DNTT, NID2, FOXO4, CA2, GATM, ANO1, UQCRQ, PROM1, LBP, LST1, CD163, AGT, GLUD1, TMEM176A, VCAN, NEFM, AQP1,
VSIG4, TACC1, TG, IDH2, SFRP1, CSRP1, PAN2, ACKR1, HERPUD1, ME1, PLPBP, FDFT1, RDH11, NEU1, TFF1, MGLL, ENOPH1, HMGCS1, TMSB15A, RARRES1, JMJD6, CRYBG1, ATP5PD, MAB21L2, DDHD2,
PLCB4, SCD, CHGB, FAM171A1, OLFM4, CRISPLD2, KLF6, KDM5D, FXYD2, MT1X, ACAA2, MATN2, TPP1, GATA6, RPS4Y1, FCER1G, RBPMS, PDZK1IP1, U2SURP, CTSZ, AIF1, BIN1, KLK5, KLK6, CRYAB,
IFI30, MT1H, GLB1L2, NFASC, IL18, MTUS1, HBB, NSDHL, NDUFA3, LGALS4, RBP1, MT1F, RHOB, SCGB2A2, LAMB1, GAS6, FSD1, OLFM1, BAG4, MS4A4A, FERMT2, COPG1, GABPB1, CHSY1, ARHGEF10,
CAPZA2, HCK, CNN1, MAOB, LSM5, REEP1, MT1G, VDAC1, ACTB, ZBED2, SQLE, SLC7A1, DEFB1, TPO, GRB14, ASMTL, ANXA6, SMAD2, CASP2, GPX3, HBS1L, GOLT1B, OSBPL1A, KLK10, NTS,
OGDHL, ACAT1, ABAT, SC5D, TUBB2A, CLU, CHN2, STT3A, NUCB2, LEFTY1, OGA, SEC62, EIF5A, CCL18, APOD, SLC12A8, ERLIN2, MAP4K4, PCP4, CDH17, IGFBP6, PLA1A, TUBB6, PLVAP, ARG1,
PTPRN2, TMEM176B, MRPL57, DSG1, HBD, LIPG, S100A12, SERPINB2, ELF1, PFKL, EZR, ASS1, KCNJ16, F13A1, RABEP2, PPA1, FGF9, NMU, SERPINB1, CNDP2, HNRNPL, C7, TUBB2B, BEX1, COL14A1,
FADS1, ALDOC, GCNT1, TFF3, PRDX2, MT1HL1, GSS, TXNL1, MBD2, SLC39A14, FCGBP, TSPAN5, MT1E, EIF1AY, PSTPIP2, CLIP3, PLA2G2A, CTSV, MAN2B1, ADAP1, GAL, DPYSL4, MS4A6A
